# CPC019 VCAP 24H-BRD-K86027709-10.0

Organism: Homo sapiens
Source: Enrichr library LINCS L1000 Chem Pert
Set type: genes differentially expressed after treatment with a drug or compound
Resource: https://clue.io/

Up-regulated or higher (75):
- ACSF2 (acyl-CoA synthetase family member 2)
- ACTB (actin beta)
- ADAR (adenosine deaminase RNA specific)
- ADCK2 (aarF domain containing kinase 2)
- ADCY9 (adenylate cyclase 9)
- ADRA2A (adrenoceptor alpha 2A)
- ADRA2B (adrenoceptor alpha 2B)
- AHCYL2 (adenosylhomocysteinase like 2)
- AKT1 (AKT serine/threonine kinase 1)
- ALMS1 (ALMS1 centrosome and basal body associated protein)
- ANKRA2 (ankyrin repeat family A member 2)
- ANXA2P1 (annexin A2 pseudogene 1)
- ANXA2P2 (annexin A2 pseudogene 2)
- APMAP (adipocyte plasma membrane associated protein)
- APOE (apolipoprotein E)
- ARHGEF3 (Rho guanine nucleotide exchange factor 3)
- ASIC2 (acid sensing ion channel subunit 2)
- ATP6V0E1 (ATPase H+ transporting V0 subunit e1)
- BABAM2 (BRISC and BRCA1 A complex member 2)
- CACNA1I (calcium voltage-gated channel subunit alpha1 I)
- CALHM2 (calcium homeostasis modulator family member 2)
- CCDC144A (coiled-coil domain containing 144A)
- CDKN2D (cyclin dependent kinase inhibitor 2D)
- CDO1 (cysteine dioxygenase type 1)
- CEP85 (centrosomal protein 85)
- CFLAR (CASP8 and FADD like apoptosis regulator)
- CHMP1B (charged multivesicular body protein 1B)
- CLEC4A (C-type lectin domain family 4 member A)
- CREBBP (CREB binding lysine acetyltransferase)
- CTAG2 (cancer/testis antigen 2)
- CTRB2 (chymotrypsinogen B2)
- CUL4A (cullin 4A)
- DDR2 (discoidin domain receptor tyrosine kinase 2)
- DEFB1 (defensin beta 1)
- DNAH6 (dynein axonemal heavy chain 6)
- DOCK6 (dedicator of cytokinesis 6)
- DUT (deoxyuridine triphosphatase)
- EHD4 (EH domain containing 4)
- ELL (elongation factor for RNA polymerase II)
- ENPP1 (ectonucleotide pyrophosphatase/phosphodiesterase 1)
- ESYT1 (extended synaptotagmin 1)
- ETAA1 (ETAA1 activator of ATR kinase)
- ETV2 (ETS variant transcription factor 2)
- FOXF1 (forkhead box F1)
- GFAP (glial fibrillary acidic protein)
- HAUS5 (HAUS augmin like complex subunit 5)
- HLA-DRA (major histocompatibility complex, class II, DR alpha)
- HLF (HLF transcription factor, PAR bZIP family member)
- IL1R2 (interleukin 1 receptor type 2)
- IQGAP1 (IQ motif containing GTPase activating protein 1)
- KAT8 (lysine acetyltransferase 8)
- KRT84 (keratin 84)
- MEST (mesoderm specific transcript)
- MTMR7 (myotubularin related protein 7)
- NPR2 (natriuretic peptide receptor 2)
- NRSN2 (neurensin 2)
- PKP3 (plakophilin 3)
- PLS1 (plastin 1)
- PPIL2 (peptidylprolyl isomerase like 2)
- PPP2R5B (protein phosphatase 2 regulatory subunit B'beta)
- PRKCI (protein kinase C iota)
- RAB14 (RAB14, member RAS oncogene family)
- RAD54L2 (RAD54 like 2)
- RALBP1 (ralA binding protein 1)
- RBMS1 (RNA binding motif single stranded interacting protein 1)
- SFI1 (SFI1 centrin binding protein)
- SKIC2 (SKI2 subunit of superkiller complex)
- SLC30A3 (solute carrier family 30 member 3)
- SPAG7 (sperm associated antigen 7)
- TMEM230 (transmembrane protein 230)
- TPI1 (triosephosphate isomerase 1)
- WASHC3 (WASH complex subunit 3)
- WASHC4 (WASH complex subunit 4)
- WSB1 (WD repeat and SOCS box containing 1)
- ZWILCH (zwilch kinetochore protein)

Down-regulated or lower (55):
CTTN F2R EDA LPGAT1 CD14 DPP6 SLC25A46 FTCD CDHR5 CAPN2 FHL1 TSPAN4 CDK2 EED FER1L4 URI1 UBE3B CHI3L1 SHB CNOT4 ACSL5 JADE2 TLE1 CYP1A1 HLA-DRA
BMP1 CAPRIN2 KYAT3 HLA-DQB1 BSPRY CABIN1 PAK6 SMNDC1 TPD52L2 PRKACA SRC HMGCR EID1 ASIC1 CAPZB RFX5 CASP3 ANKEF1 PSMG1 ETV7 TGFBR2 TLR4 MBNL2 CTNND1 COPB2
ADAMTS6 DNAJC9 FKBP4 APBA2 CSRNP2
